Gene set: BD-83-UC82_1uM
Species: Homo sapiens
Database: Harmonizome dataset NIBR DRUG-seq U2OS MoA Box Gene Expression Profiles
Description: Dose=1uM, 7-((R)-2-((1S,2S)-2-(benzyloxy)cyclopentylamino)-1-hydroxyethyl)-4-hydroxybenzo[d]thiazol-2(3H)-one, ADRB2 gene stimulator;ADRB2 agonist targeting ADRB1, ADRB2 (Novartis, 11647002)
Link: https://pubchem.ncbi.nlm.nih.gov/compound/11647002
Set type: drug perturbation
Association: gene-drug perturbation associations by differential expression of gene following drug perturbation
Measurement: gene expression by RNA-seq

Increased expression (6):
NNMT, RPL34, TIMM8B, RPL19, FAU, ANO9

Decreased expression (2):
TBC1D17 EPHB6
